Nevirapine
Homo sapiens, Enrichr library LINCS L1000 Chem Pert Consensus Sigs

Set type: genes differentially expressed after treatment with a drug or compound
Resource: https://maayanlab.cloud/sigcom-lincs/#/Download

Up-regulated or higher (246):
C2CD5, LSM8, CHD4, LUC7L3, SLC6A15, MAF, RPS4Y1, PHF10, NOP2, ITGA7, GPM6B, GNA11, LPP, PRC1, PCOLCE, FIS1, CSF2RB, SERPING1, CHD8, GZMB, CDC45, DICER1, RBM34, CNN1, SEMA4C,
OAS3, DDX39A, BCHE, SYNM, PIGG, RTN2, TBL1X, CHD1L, DEGS1, TGFBR3, TARDBP, ACACA, NMT1, CSRP1, DCLK1, GLUL, FOXA1, DNAJC2, STAT1, CXCL13, LPAR6, GZMK, LTF, NR2F2, ABCC10,
CUX1, NME4, CHN1, IFI44L, TCN1, LRRFIP1, GAL, C1QB, TMEM158, TNFRSF21, USP4, STK26, ANKRD11, FEN1, LAMC1, PNMA1, PRKCB, GNAS, NSD2, CCL2, SMTN, BARD1, DBF4, CCNF, ISL1,
OLFML2B, TRIO, FOXM1, DLG5, INPP5A, TIMELESS, DPT, NKG7, PXN, LDOC1, NCAPD3, DKC1, ALOX5, MPPED2, CYP1B1, USP7, SCGB2A2, MELK, IL7R, FKBP11, CNPY2, PURA, ADCY1, SDF2L1, ACKR1,
KIF20A, TGM2, KLK2, CTPS1, TRIM9, CDK2AP1, GTSE1, PHKA1, SUV39H1, MEPCE, SLC20A1, FXYD1, TIMP1, CCDC86, THOC2, COCH, SNTB2, TBC1D30, MX1, PACSIN2, DNMT1, TENT5A, SMARCC2, PWP1, RGS5,
ESF1, PNN, VEGFA, GALNT11, SCAF4, NOP56, COL6A3, CD8A, RPS6KA5, IGSF1, BMS1, HIRA, ESR1, SCUBE2, GEMIN4, ASAP2, KIF5B, JMJD6, HMGB1, SLBP, XAF1, TLR2, ZNF562, HLA-DQA1, GRIA2,
BICD2, APOD, KLHDC10, EIF3B, PIP, CCL19, NVL, CBR3, SPON2, CDK19, SLCO4A1, IRAK1, ADGRA3, IKZF1, SERPINF1, ZC3HAV1, RBPJ, MCAM, IGF1, CD93, PDLIM3, AURKA, TRIM14, CYFIP2, SLC24A3,
MCM7, CCL21, RASA4, NUP50, CD163, DES, EMP3, GZMA, A2M, LRIG1, ACSL1, MEOX1, NAA15, TARP, HOMER2, GABRE, NELL2, SETD6, CD44, NBPF10, CNPY3, COL15A1, TYMS, CXCL9, SEC62,
SLC16A6, TACC2, COL6A2, SORBS1, AZGP1, LSM5, LYST, MCM6, MLPH, THAP11, GNMT, ITPRID2, FCER1G, CBX1, CA12, NGRN, MSMB, NASP, PDE10A, LEF1, DTL, RET, MMP9, CUL1, SIK3,
TGFBI, RFX5, NDC80, STC1, GUCY1A1, PAXIP1, NKX3-1, SETBP1, PLXDC1, KLK3, RAMP1, TACC3, RASL12, DUSP3, PCNA, PCOLCE2, NACC2, SLC29A1, EDRF1, TNC, OLFM1

Down-regulated or lower (245):
KLF6, MGST3, RGCC, ASH2L, BAMBI, UCHL1, CAV2, PLAC8, PEG3, KRT6A, SNAP25, PTX3, CDC42, CASP10, ID1, CEPT1, HOPX, GSTA1, CALB1, AOX1, LGALS4, ALDH5A1, FABP4, GOLT1B, TCF21,
NRN1, CAMK2N1, NEBL, CES2, AOC1, MDFIC, AKR1A1, GYPC, PLEKHF2, CNN3, SGCE, CD52, GAS1, S100A7, P4HA1, FABP1, MAP1LC3B, SLC15A2, BSG, AMIGO2, PDP1, GALNT10, GLTP, DNAJB1, CD83,
DNAJC6, TRIM22, LCN2, FAM171A1, MAN2B1, SPP1, COL11A1, EZR, TUBB2A, EIF5A, GADD45B, CITED2, MAP2K5, TNIP1, SIK1, IFNGR1, DOK5, APLP2, PLA2G2A, KLK10, S100A9, F2R, RGS4, DLK1, WIF1,
IRF1, SKP1, MAMLD1, SKAP2, MT2A, STAR, PPP1R15A, ALDOA, FGFR3, LTA4H, DIPK1A, RPS6KA2, DDIT4, RRAS2, CRABP1, NHERF1, TSPAN5, CDC20, OAT, MAB21L2, RBP1, FOSB, RHOB, GIPC2, SESN1,
TCEA1, KRT8, KLF10, TRIM16, PSAT1, THBS2, SLC35A5, TLR4, EREG, AK4, ATP6V1H, SST, EXTL2, JUNB, CA2, FADS3, CLCA1, CNN2, SCNN1A, CTSS, MAT2B, FSCN1, MCL1, MME, EVI2A,
KLF2, ADD3, PDGFRA, SGCB, MT1E, VSNL1, GRN, CLDN10, SLC67A1, CCK, MT1HL1, CSTA, SGK1, PROM1, RAB8B, TOX, ALDH3A2, MAGEH1, ERAP2, NLRP2, APBB2, F3, TRAM1, BMP4, SERPINE2,
SEL1L3, EAF2, SLC38A1, BHLHE41, NPR3, TNS3, ZFPM2, SRPX2, PPP1R13L, MAGED2, PCK1, ICAM2, SSR3, GBA3, DKK3, PRKCQ, S100A8, IL15, YIPF5, SLC7A11, CDKN1A, ARHGEF3, CLINT1, ETHE1, RAB11FIP1,
GATA6, TUFT1, NAP1L3, EGR2, CDC42EP3, CASP1, PAPSS2, PCSK1N, ETNPPL, TCEAL9, FAIM, GSTP1, ABLIM1, LBH, CYB5A, DRC9, ADA2, RIOK3, CD164, OLFM4, PNMA2, CXCL8, PMAIP1, TPM4, NMU,
YPEL5, ALCAM, DACT1, ADM, SLC38A2, CLIC5, CLCA4, CCN2, STMN2, COLEC11, RCN2, CDKN1C, PIM1, GGH, RBM3, CDK14, PPP1R3C, ATF3, GJA1, IL1A, ALDOB, SDC1, KLF4, NDFIP1, OPTN,
VNN1, CXCL2, SPINT2, BMP6, ACKR3, LAMP3, LGMN, BEX1, MAFF, SERPINB1, ANXA1, STX7, CEMIP, HBB, ENC1, AP3S1, MMP1, ID3, CHST15, THBS1
